# Nevirapine_HS-578T

Organism: Homo sapiens
Source: Harmonizome dataset Tahoe Therapeutics Tahoe 100M Perturbation Atlas
Set type: drug perturbation
Association: gene-drug perturbation associations by differential expression of gene following drug perturbation
Measurement: gene expression by RNA-seq

Nevirapine perturbation in HS-578T cell line (Tahoe Therapeutics)

Increased expression (100):
MYH9, PLEC, ATP13A3, HSP90AB1, SMAD3, SPAG9, ZNF292, ARRDC3, TOP2A, PABPC1, TNIP1, KLF7, ADAM17, USP3, KMT2E, ADAM9, POSTN, MAP4K4, ARHGAP29, FLNA, TFG, YWHAQ, TRIO, SOD2, UBA6,
PCBP2, TNFRSF10B, CENPF, ESYT2, ELL2, RPL3, UBR5, RLF, PTPRJ, ECT2, RASA2, MIER1, PDE8A, RERE, RBPJ, PTK2, HNRNPA2B1, FXR1, RNF145, ZNF148, KIF1B, TSC22D2, SRPK2, SMC4, MLF1,
COL4A1, ANTXR2, RBM39, ICAM1, KDM7A, TMEM39A, FNBP1L, SPTBN1, CSF1, RIPK2, SLC20A1, AFAP1, ANLN, RYBP, ECE1, TXNRD1, PSME4, MSN, ANXA5, CCNL1, MKI67, GLS2, DPYSL3, FOSL1, QKI,
AZIN1, PHIP, HNRNPA1, SLMAP, MAP1B, NUP58, XPO1, MAP3K5, ACTR3, RAB8B, MBOAT2, SUCO, RICTOR, EPB41L2, DIAPH3, TOP2B, HELZ, PPP2R2A, RRM2, FOXJ3, NFE2L1, MTF2, MIDEAS, DDB1, FUBP1

Decreased expression (100):
IGFBP3, VIM, CDH13, TMSB10, NDRG1, PSD3, TIMP3, MT2A, COL1A1, EXT1, TGFBI, FBN1, HSPA5, IER3, FTL, COL1A2, RPL35A, ZBTB20, GBE1, NKAIN3, SERPINE1, RPS8, TPT1, PLOD2, ENO1,
DPYD, HSP90B1, ADAMTS6, ASPH, RPS3, GAPDH, COL5A1, ACTG1, F3, TRPS1, RPL37A, GLIS3, CALR, SERPINE2, LOX, TMEM158, CALD1, HLA-B, RPS6, LIMS1, VCAN, GOLGB1, IL6, RPLP2, RPS19,
NALF1, S100A9, KCNMA1, LPP, PTMA, RBMS3, MTDH, RPL26, RPL23, LGALS1, EGFR, SPOCK1, EIF1, RPL30, PDE4D, MAGI2, ASAP1, ZSWIM6, RPS12, CANX, ATXN1, RPL28, RPS25, RPL19, RACK1,
RND3, SEMA5A, ABI3BP, RPL11, VCL, RPL5, RPL36, CAVIN1, UQCRB, CD44, S100A6, RPL31, CNTN5, PFKFB4, PDLIM5, RPL9, NAV1, SPARC, OSMR, RPL7, IFITM3, SUPT3H, RPS27A, RPS13, RPL12
